BRD-K87932577_-666_HEPG2_6.0_h_10.0_um
Homo sapiens, Harmonizome dataset LINCS L1000 CMAP Signatures of Differentially Expressed Genes for Small Molecules

Set type: small molecule perturbation
Association: gene-small molecule associations by differential expression of gene following small molecule perturbation
Measurement: gene expression by L1000 assay

Increased expression (47):
- CD40 (CD40 molecule)
- CLIC4 (CLIC family member 4)
- TPBG (trophoblast glycoprotein)
- MT2A (metallothionein 2A)
- LY75 (lymphocyte antigen 75)
- MT1G (metallothionein 1G)
- MEF2C (myocyte enhancer factor 2C)
- DPYD (dihydropyrimidine dehydrogenase)
- SAMSN1 (SAM domain, SH3 domain and nuclear localization signals 1)
- RAP1GAP (RAP1 GTPase activating protein)
- ACTR2 (actin related protein 2)
- SERPINE1 (serpin family E member 1)
- RHOB (ras homolog family member B)
- MT1X (metallothionein 1X)
- TLR4 (toll like receptor 4)
- 1060P11.3
- TMPRSS3 (transmembrane serine protease 3)
- GPER1 (G protein-coupled estrogen receptor 1)
- GALNT14 (polypeptide N-acetylgalactosaminyltransferase 14)
- NQO1 (NAD(P)H quinone dehydrogenase 1)
- FAS (Fas cell surface death receptor)
- MT1H (metallothionein 1H)
- SPINK2 (serine peptidase inhibitor Kazal type 2)
- CPB1 (carboxypeptidase B1)
- ALDH1A1 (aldehyde dehydrogenase 1 family member A1)
- SRGN (serglycin)
- PRKACB (protein kinase cAMP-activated catalytic subunit beta)
- NTRK2 (neurotrophic receptor tyrosine kinase 2)
- SLC30A1 (solute carrier family 30 member 1)
- FOSL1 (FOS like 1, AP-1 transcription factor subunit)
- TFF1 (trefoil factor 1)
- ATP8A1 (ATPase phospholipid transporting 8A1)
- HBB (hemoglobin subunit beta)
- CHMP4A (charged multivesicular body protein 4A)
- DNAJC12 (DnaJ heat shock protein family (Hsp40) member C12)
- HMOX1 (heme oxygenase 1)
- AGTR1 (angiotensin II receptor type 1)
- IKZF1 (IKAROS family zinc finger 1)
- MAP7 (microtubule associated protein 7)
- S100A8 (S100 calcium binding protein A8)
- CRIP1 (cysteine rich protein 1)
- CLU (clusterin)
- FHL1 (four and a half LIM domains 1)
- ID2 (inhibitor of DNA binding 2)
- PLAC8 (placenta associated 8)
- TPD52L1 (TPD52 like 1)
- TM4SF1 (transmembrane 4 L six family member 1)

Decreased expression (25):
ALDOA, ARG1, ASS1, BCL6, C14orf132, CALML5, CCL20, CEBPA, CEP15, FILIP1L, FLG, HAL, IFITM1, IGHM, LGR5, LTB, MAN1C1, PARP2, PTGER3, RAB15, SEMA3C, SORL1, TFRC, TTC3, TUBB2A
